Gene list: GPR119 knockdown 96h PC3
Species: Homo sapiens
Database: Enrichr library L1000 Kinase and GPCR Perturbations
Set type: genes differentially expressed after knockdown, knockout, mutation or overexpression of the named gene
Resource: https://clue.io/

Up-regulated or higher (300):
TTLL5, TRIO, CBARP, SIPA1, LOC100131532, DAGLA, FAM182B, C1RL, DNAH9, CYP2D6, RIPK1, CHIA, BRF1, TNNI2, DLGAP2, RBM41, ZNF224, FBXL6, SPATA7, ITIH2, MAST1, GRN, CTNS, TP53BP1, SAGE1,
GSTCD, DEGS1, KCNQ2, FAIM, STAB2, PDE6D, MC1R, UBE3A, NSG1, SERPINA1, AMPH, CNOT4, MELK, ARHGEF16, NXPH4, ZBTB17, TUBB1, N4BP1, RFX1, YY2, GCK, CRB1, PITX2, ATP10A, SPIDR,
RALGDS, LOC390940, BRSK2, CCDC40, PRDM16, SIGLEC6, GABRD, RAC1, C2CD3, SERPINB10, SH3PXD2A, SGSM2, GPR37L1, MAU2, TMEM53, SPAG8, RAB23, NFATC4, SIRT4, DLG4, NKX2-5, CXXC1, MAP2K7, RORB, SPMAP2,
ASB9, TSSK2, PTPN13, KIR2DL4, LOC440792, PLA2G6, GHRH, ARMH3, NPDC1, SFSWAP, LSS, LDLRAD4, GSPT2, NBEAL2, ZNF440, JAK3, EXTL1, ZNF208, HTR1A, SLC24A2, OR1G1, ZNF335, TRIB1, SCAF8, DCLK2,
COL21A1, LOC57399, GRK2, SLC38A7, CACNB4, DRD4, GRIN1, SAP130, DOCK3, NFKB2, PDGFA, SRPX2, LINC00115, RNF122, ANGPT4, CSNK1A1, WDR45B, KRT38, SLC38A3, TNNT3, PDE6A, SPDEF, WSCD1, GPR31, GNAT1,
ELOVL5, CERS6, TTLL4, PHKG1, ZER1, COL11A1, KMT2D, ARVCF, HSPA1L, RNF25, AMH, MINDY3, LCMT2, ZNF235, ACAN, TRIM31, TRADD, SNRNP35, FGF16, GPR39, PLPPR1, CCDC9, TM4SF5, ZFYVE21, SQSTM1,
MYH13, TRPC4, RNF126P1, COQ8B, ACR, ELMO3, CCDC87, DDIT4, C22orf31, ACBD4, VPS13D, DMP1, HNRNPUL2, WARS2, ZC3H15, CLEC16A, ACOX2, GFRA2, CAV3, CAPN10, CAPN5, KIF17, NPPB, PCDHA5, TXNL1,
PAX7, DRC4, NOCT, CHD2, ESR2, ENTPD3, RGR, GRIK5, KIF13A, NAALAD2, TAOK2, CYTH4, OSBPL7, RSPH6A, VWA7, TNFSF11, ASGR1, CHPF, PF4V1, PRLH, TMEM164, KAZN, DDX54, NMUR1, GMPPA,
FBXL18, PGAP1, MAP4K5, SETDB1, PCDHA10, SNAI1, TPSD1, BCAN, GNRH2, GAL, RASGRP2, TCF12, DUX4L8, LAPTM4A, NUMA1, RBBP6, ERBB3, PSKH1, RAB13, DGCR6L, ZNF304, RAB17, KIF5C, TRPM8, ALAS1,
SLC26A1, ZSCAN18, PLA2G2F, ESRRA, TADA3, AAMP, BTBD7, CRYBB1, POU3F3, PRR5, INSIG2, NOVA2, IL18BP, RARA, MED28, LIN7A, PFKFB4, ZNF428, GMEB2, BORCS6, SEZ6L, ACTR2, GPR173, ARHGEF3, KCNMB2,
CCDC85B, APC, ZNF771, SART3, VPS35, SIK3, CACNB1, IGHA1, FLJ22184, GUCY2F, SOX4, COX10, SH3BP5, ZNF334, ZNF135, RUNX1, TMEM94, RNASE3, SIAH1, APBA3, DCAF4, SIX5, ZDHHC17, DUSP4, PHC2,
ABCD1, ZNF562, BRD3OS, TSHZ2, SPP1, TRBV10-2, KCNE1, IBA57, ST6GALNAC2, RAE1, PLEKHA8P1, RAPSN, WASHC4, CDK13, CSNK1G1, LYPLA2P1, PNN, KIR2DL3, GNL1, EPN1, BAZ1B, CCDC82, NUDT7, LOC730227, NPFF

Down-regulated or lower (300):
ABCA4, ABRAXAS2, ACAP2, ADAMTS20, ADARB1, AGPAT3, AGPS, AHCYL1, AIRIM, AKIRIN2-AS1, ANGEL2, ANKHD1, ANKRD40, ANKRD46, ANTXR1, APOO, APPBP2, ARFIP2, ARHGAP15, ARMCX2, ART3, ASF1B, ATG2B, ATP6V0A2, ATP6V1D,
ATXN7L1, AUNIP, BARX2, BCL7B, BIRC5, BLVRA, BLZF1, BNIP1, BRCA1, BTRC, C1orf35, CACNG1, CAMKMT, CAPN7, CCNB1, CCNB2, CCND1, CD207, CDC20, CDC45, CDC6, CDK1, CDK4, CDKAL1, CDS1,
CENPA, CENPM, CENPS, CHAF1A, CHMP4A, CLDN16, CLPX, CLTB, COG2, COLEC10, CPA2, CPSF6, CRLF3, CSE1L, CSTF1, CTSL, CYC1, CYLC1, DAZAP2, DCK, DDI2, DDX23, DHFR, DHODH, DNM1L,
DUSP14, EDEM1, EEF1B2, ENOPH1, ENTPD4, ERCC6L, ERCC8, EXOC6B, EXOG, EXOSC10, EXOSC2, FANCA, FANCE, FAT1, FBXO22, FHL2, FNTA, FPR2, FSCN3, FSTL3, GALK2, GCAT, GCLM, GFRA3, GINS3,
GINS4, GPX5, GSPT1, GTF2E1, GUCA1B, HBBP1, HEMK2, HERC3, HIF1AN, HPN, HRAS, HTR1F, HTR2C, ICMT, IDH3A, IER3IP1, IFNA10, IGFBP1, IGHV5-78, INSL4, IPO8, ITGAE, ITGB5, JOSD1, KCNA3,
KCNIP2, KCTD7, KCTD9, KDSR, KIDINS220, KIF2C, KLF1, KLHL9, KPNA2, KRT34, KRT37, LAIR2, LBR, LDHB, LIG1, LILRA1, LMF2, LNPEP, LOC100129250, LRP8, LSM12, LSM3, MAN1A2, MAP2K6, MAP7D1,
MCM10, MECR, METTL2B, MFAP3, MGAT4C, MIEF1, MRPS16, MRPS7, MSH6, MTERF1, MTF1, MTMR6, MTOR, MYH2, MYNN, MYO19, MYOZ3, NDUFB3, NEFM, NEIL3, NKAPD1, NRTN, NSFL1C, NUBPL, NUDT1,
NUDT18, NUP107, NUP85, NUP88, OBI1, OGFOD2, OR2B6, P2RX6, PAICS, PBRM1, PCCB, PCNX4, PDE1C, PDK2, PGAP6, PGP, PGRMC1, PHLPP2, PIK3R4, PKMYT1, PLCE1, PMS2P3, PODXL2, POLR2I, POLR2L,
PPAT, PPIAL4A, PPP2R1B, PPP2R2D, PPP2R5E, PPP4R1, PRDM9, PRDX3, PRM1, PRUNE1, PSMC1, PSMC2, PTDSS2, QTRT2, RABGGTB, RAD51AP1, RAD51D, RAD54L, RAD54L2, RAI1, RBMS2, RCC1L, RNF31, ROBO4, RPL21,
RPL23, RPN1, RPS19, RWDD2A, SCLY, SDHB, SIRPB1, SIRT5, SLC16A8, SLC28A2, SLC5A4, SLC66A1, SLC8A1, SMAD4, SMARCE1, SMC4, SMIM2, SMIM8, SNTB2, SNX16, SOCS2, SOX13, SRM, SRPK1, STIM1,
STMN1, STOML2, SUV39H1, SYNGR3, TACC3, TADA2A, TAF12, TAF5, TCERG1, TCTN1, TERT, TIMELESS, TIMM22, TIMM44, TIMM9, TMEM184C, TMEM242, TMLHE, TNIP3, TOMM70, TP53, TPST2, TRAF3, TRPM4, TSFM,
TSHR, TSPAN4, TSR3, TSSC4, TTC33, TTI2, TXNRD1, UBA3, UBR4, UCKL1, USH2A, VPS28, VPS33A, WDHD1, WDR55, XRCC3, ZBTB14, ZDHHC6, ZFAND5, ZFP64, ZNF282, ZNF318, ZNF35, ZNF507, ZWINT
